Organism: Homo sapiens
Source: Harmonizome dataset Tahoe Therapeutics Tahoe 100M Perturbation Atlas
Set type: drug perturbation
Association: gene-drug perturbation associations by differential expression of gene following drug perturbation
Measurement: gene expression by RNA-seq

Increased expression (100):
VMP1, HNRNPA2B1, NCOA3, CLTC, INTS6, CDK12, STAT1, SRCIN1, ITCH, CEP250, FNDC3A, AGAP1, MCL1, THSD4, LUC7L3, HSP90AA1, PTPRK, LPP, SMYD3, HNRNPC, CATSPERB, PPP6R3, ADARB1, ZSWIM6, LIMCH1,
ANKRD36C, PTK2, HSP90AB1, ARIH1, FBXL20, VCL, ZNFX1, ATXN1, CEMIP, PARP14, PDLIM5, RAB7A, BAZ1A, VCP, YAP1, UBR5, ENAH, SP100, PARD3, RPS6KB1, IFI6, SAMD12, NEDD4L, SEPTIN9, KPNA4,
RABGEF1, APPBP2, STAU1, EXT1, TBC1D8, RAD51B, ATP2B1, HUWE1, ADIPOR2, RPL19, EFNA5, KRT86, TRIO, SBF2, MED13, PLSCR1, ASCC3, RABGAP1, CTNNA1, ZHX2, GMDS, NRIP1, UNC13B, KDM2A, MYH9,
APLP2, RCOR1, SRPK2, CDK13, RC3H1, SLFN5, USO1, PITPNC1, EIF2AK2, ANKRD17, TMTC2, SMG1, SPTAN1, CBFA2T2, STXBP4, SET, ADAR, ASPH, ANKRD11, DENND1A, STARD3, FAM168A, STK4, PATJ, RIMS2

Decreased expression (100):
ZMYND8 PTMA IGFBP5 HSPA5 TMSB4X TMSB10 HMGCS1 RPL23 SLC38A1 SCD ERBB2 FTH1 RPL35A NDRG1 ACSS2 LASP1 INPP4B ACTG1 CCND1 BCAS1 HIF1A S100A6 SERPINB4 SDC4 SERPINB3
NAMPT AHNAK TPT1 RPS6 KAZN YWHAB MYL12A FASN KLF6 RPL34 MSMO1 MUC6 EIF1 RPS24 OSMR RPS19 TMEM123 MYL12B S100A8 MDM2 ELF3 S100A9 FTL TCN1 TP53INP2
FDFT1 RESF1 RPL8 IER3 ZFP36L1 CYP1B1 LMAN1 ERO1A PABPC1 CALM1 SOX4 TXNRD1 RPL36 S100A14 CYP51A1 EIF2AK3 SLC25A36 EEF2 RARRES1 ITFG1 PPDPF S100A10 CALM2 SQLE CCNI
CD63 WDR45B ICAM1 GNAS ACSL3 IDI1 LRP1B ARF1 SERF2 MT2A INSIG1 ARL6IP1 CNRIP1 SPTSSA NRCAM HMGB1 VIM NUCKS1 CHCHD2 CBX3 TMEM165 PFN1 PHLDB2 IDH2 SREBF2

Set: Palmatine (chloride)_BT-474
Palmatine (chloride) perturbation in BT-474 cell line (Tahoe Therapeutics)
